CPC006 LOVO 6H-curcubitacin i-10.0
Homo sapiens, Enrichr library LINCS L1000 Chem Pert

Set type: genes differentially expressed after treatment with a drug or compound
Resource: https://clue.io/

Up-regulated or higher (150):
ABCA5 ACTG1 ADCY2 ADH5 ADRA2A ADRA2B AGPAT1 ALDH3A1 ALG8 ANKRA2 ANKRD17 ANP32A AOX1 AP1M2 AP3S2 APMAP APOOL ARHGEF16 ARHGEF3 ARID4B ARIH1 ASPN ASRGL1 ATG9A ATP11A
ATP13A1 ATP2B1 ATP8A1 ATXN10 AVEN B9D2 BAP1 BCL10 BCLAF1 C11orf71 C2CD5 C5 CACNB1 CACNG4 CACNG5 CADM4 CALM3 CALU CAPZA2 CASP1 CCDC25 CCDC59 CCHCR1 CCL25 CCL5
CDC14A CDC14B CDHR1 CEP72 CFH CGGBP1 CGREF1 CHRNA4 CHRNA9 CLEC7A COL1A1 COPZ2 CREB1 CREB3L1 CRKL CTBP1 CTBP2 CTF1 DERA DICER1 DKK3 DNAI2 DNAJC6 EDEM3 EGOT
EHMT1 EIF2S1 EIF5A ENPP1 ERAP1 ERG ERLIN1 FBXL12 FERRY3 FN1 FPGS GFAP GJB3 GPC1 GPR22 GZMA HDC HEBP1 HEMK1 HLF HLTF HNF4G HSD17B11 HSP90B1 HSPH1
IFNA2 IGHM IL13RA1 INTS3 ITGB5 JAK2 JPT2 KIF5C KRT10 LDB1 LILRB3 LOXL3 LSM14A MARS1 MNAT1 MPC2 NPRL3 PHGDH PIGB PKP3 POLD4 PPARG PRCP PRDM16 PRKAG2
PTGDR PTK2B REEP5 REG1CP RENBP RFC2 SH3BP5 SLC14A2 SMC1A SMIM8 SOX11 ST8SIA3 STXBP2 SYNGR3 TCERG1 TERF2IP TM4SF1 TMEM230 TRIM13 UBE2C UBQLN2 VWA7 WASHC3 XPNPEP2 ZNF768

Down-regulated or lower (57):
STAT5B, SMNDC1, EYA2, DUSP26, DAG1, ECEL1, DDX3X, HMGN5, CLEC1B, DEGS1, MTCL1, RECK, DHRS2, BRD4, ATP5MG, TOX, ZNF821, LIG3, DNAJB1, ALDH9A1, TJP1, CBLB, TMED5, ZNF83, PCM1,
ACHE, DFFB, DECR2, HUS1, IGHM, ALDOA, CPOX, ABCF3, MAPKAPK2, PIK3R4, FKBP4, CCNC, CD80, TGFBR2, CDK10, AMOT, RBM6, SGF29, ZNF862, KIFBP, CHML, LDAH, LINC01565, CDC42BPA, DICER1,
ITCH, LHCGR, KLHL22, IL16, ASS1, OXCT1, API5
